Organism: Homo sapiens
Source: BioGRID ORCS
Library: Avana (CRISPRn, knockout, Cas9)
Format: Pool, negative selection
Genes scored: 17670
Analysis: CERES
Hit criterion: Score.2 (FDR) < 0.05
Study: Meyers RM (2017), PMID 29083409

Hits (1957):
PSMA1, YARS1, SNRPD1, GINS2, PSMA6, CHEK1, EIF2S1, PHF5A, CDC123, DYNLRB1, RAN, SNRPF, PSMB3, ATP6V1B2, PSMB5, ETF1, NARS1, POLR2E, UTP4, PSMD7, DBR1, CCT3, PSMA2, SMU1, TRMT112,
CHAF1B, COPB2, PSMD14, RUVBL1, CDC16, HNRNPK, SARS1, TUBB, SNRPB, SS18L2, RPS6, RPL37, VCP, XPO1, SF3A1, AIRIM, MAK16, POLR3A, CDK7, POLR2L, WEE1, RPL18, POLR3H, KPNB1, EEF2,
TRNT1, WDR82, INTS9, ATP6V1F, NEDD1, UTP15, FARSB, ALG11, PSMA3, MIS18A, NIP7, SPC24, RPL8, PAFAH1B1, PSMA4, NEDD8, ANKLE2, LSM2, BUB3, RRM2, CDC45, PPWD1, WDR18, MYC, KARS1,
PWP2, DTYMK, LUC7L3, NCAPG, ATP6V0C, XAB2, DONSON, CARS1, TARS1, RPL23, SNRNP200, PRPF19, NELFB, DPAGT1, POLR2I, ARL2, POLR1C, SOD1, MTBP, SNRNP25, TBC1D3C, SNU13, RPL3, KIF11, DDX49,
CENPN, HSPA9, PRPF31, RFC2, TUBG1, GINS1, RPS20, COPG1, VPS25, NUDT21, ANAPC11, BIRC5, RABGGTA, FAU, INTS11, POLR3B, PFDN2, MAD2L2, SBDS, RPL7, ATP2A2, KIF18A, PUF60, UBTF, AARS1,
POLR2J, RPL18A, POLR2A, CDCA8, RPL12, RPS16, PSMA5, CDK1, CKAP5, SEC13, MMS22L, PRPF8, TXNL4A, RPS13, RRM1, ESPL1, UBL5, GGPS1, RFC3, RPL11, SRP54, COPS5, CDC27, RNGTT, TSR1,
SRSF2, TRRAP, DDB1, RPS11, RBM14, PRPF38A, POLD3, TRAPPC3, COPA, PRC1, PPP4C, SNRPE, PRMT1, SF3B3, CTDP1, SFPQ, CHCHD4, SNAPC3, PSMD3, ATP1A1, DCTN5, ACTL6A, DDX55, RPLP2, RABGGTB,
SF1, CCT4, U2AF1, POLR2B, ATP6V1G1, SNRPA1, HAUS1, SNRPD2, EIF1AD, URB1, PLK1, SAE1, RCC1, RPL10A, RPS9, COPS6, PSMB6, PSMD13, HARS1, POLR3K, LTO1, WDR43, BUD23, SSU72, PDRG1,
CHMP6, RACK1, CSE1L, PRELID1, SEC61A1, GPN1, RPL4, RUVBL2, RPL14, MAGOH, CDC23, AURKB, SLC39A7, SDE2, EIF3CL, GUK1, EIF4A1, SYS1, LSM8, COPB1, THAP1, NCBP2, PSMB4, CTCF, MTOR,
RPL19, TIMM10, RPA1, ISCU, DYNC1H1, ERH, METTL14, DTL, PIK3C3, TONSL, NUP93, GAPDH, NOP58, RTTN, RPS29, BRF2, DUT, RBBP5, DDX47, DHX37, PCNA, ELOB, SNAPC1, EIF2B3, RANGAP1,
MED30, RSL1D1, MTREX, XRCC6, ELP3, RPL17, OSGEP, PSMC3, TOP2A, NUTF2, EIF2B1, MCM4, RPS15A, UFM1, HNRNPH1, WDR55, ARCN1, EIF5, RRP12, RPL24, MED11, DDX10, CLNS1A, SBNO1, SF3A2,
SUPT6H, NOL10, PSMA7, SRSF3, WDR5, LRR1, POLR3F, NAA50, TTC27, CIAO3, WARS1, CDIPT, LETM1, ARIH1, ABCE1, NOP2, CFAP298, PMPCA, CCND1, DDX56, RPN1, CDC5L, SPOUT1, GSPT1, FOXD4,
NDC80, ISY1, TCP1, RPL27, GRB2, ZPR1, MCM5, CPSF4, SRSF7, UBE2M, ZMAT2, DHX15, DDX54, RSL24D1, LYRM4, WDR74, RAD9A, TUBGCP2, PLK4, PRELID3B, TOMM22, CLTC, SRBD1, TBCB, TRIAP1,
USP5, POLE, FBL, ATP6V0B, PELP1, PPAN, USP36, TINF2, HYOU1, CENPK, PSMB2, COPS3, POLR2G, EIF4A3, POLR2D, GINS4, ELP6, TBC1D3H, GTF2A2, ANAPC2, RBM22, POP5, CPSF3, POLR1B, PSMC5,
PHB1, DHX8, TOP3A, CPSF1, SF3B4, EIF3I, EIF2B2, PES1, CWC22, FCF1, UBA5, GPN2, CDC20, NUP85, DCTN6, NUF2, PSMD6, DNAJC17, CDC37, NOP56, CCT8, ANAPC4, TIMELESS, WDR12, LSM7,
RACGAP1, BANF1, RPLP0, HAUS5, COPS4, NCBP1, MED8, TANGO6, PHB2, SASS6, DNM2, CIAO1, SNW1, BUD31, RIOK1, NAA15, BRIX1, ATR, RBM25, CRCP, IMP4, ALG1, PSMD4, THOC7, SNRNP35,
CAPZB, MCM6, RPL32, ZMAT5, CHD4, EIF5A, CRNKL1, XRN2, DHDDS, GTF2B, YARS2, NHLRC2, GTPBP4, CDK9, SYMPK, CLP1, SMC2, RAE1, RPS19, RNPC3, COPS8, HSPE1, WDR77, ECT2, QARS1,
CHMP4B, DYNC1I2, POLR1A, ACTR6, CDAN1, MED4, CCT2, ATP6V1A, RPS25, WDR75, RPS17, SNAPC5, U2AF2, RPP21, NACA, LSM6, PRPF6, SLU7, ECD, RPL5, UBE2I, SNRPG, SNAPC2, EXOSC8, TAF1C,
BYSL, NMD3, DNAJC9, POLR2C, MAD2L1, TUBA1C, WDR73, HSPA5, CNIH4, RPL9, PSMD1, RPL31, ELP5, MCM7, NSA2, PGS1, YKT6, RPS24, YJU2, PPP2CA, RTCB, SPC25, GARS1, RPA3, RFC5,
TRAPPC1, GPN3, SNF8, TAF6, CNOT3, RPS8, UPF1, DHPS, AFG2B, GTF2E2, TAMM41, RPL7A, IARS1, EIF3A, ARMC7, NIFK, TBCD, BUB1B, COPZ1, SMC3, RAD21, GEMIN5, SF3B5, TUT1, NOL9,
PPA1, PSMD2, PMPCB, MARS1, MDN1, RPAIN, SAP18, PSMG4, RPA2, ZNF830, SGO1, TBCA, NSF, DMAP1, SRSF11, DDX41, VMA22, PRIM1, NOP16, DDOST, HINFP, NOC3L, DHX33, NAT10, PSMC1,
POLD1, ALG2, ZCRB1, INTS3, ZBTB35, CHMP7, RPL37A, GRPEL1, EPRS1, SENP6, THG1L, EXOSC6, FNTB, ATF4, POLE2, SNRPC, CENPW, RARS1, TMA16, RPS28, AFG3L2, MRTO4, WBP11, SNRNP27, CPSF2,
RCL1, TTC4, TUBGCP5, TEDC1, SPRTN, MED17, MIS12, EXOSC4, SEH1L, PCID2, GNB1L, RPS3, NPLOC4, RPTOR, HAUS6, NFS1, SUPT16H, CCT6A, MRPL21, COG3, BMS1, USPL1, SNRNP70, INCENP, DPH3,
WDR7, UTP20, ORC6, BANP, TRAIP, NXF1, EXOSC5, WDHD1, URI1, SCAP, TTI2, CYCS, MARS2, POLR3D, ANAPC1, RPL38, CCNA2, CDT1, CHMP5, COPE, MCM2, SMG1, LSM5, AHCY, TSPYL5,
CHAF1A, RBBP6, PKMYT1, RPF2, FARSA, RAD17, PRMT5, CDC7, EEF1A1, LONP1, VMP1, CDC6, GEMIN6, RAB6A, IARS2, RBM8A, OIP5, NRDE2, SRP14, ANAPC15, SSRP1, KIF23, UQCRH, HMGCS1, CENATAC,
PDCD11, ZNHIT2, METTL16, ATP6V1E1, TOE1, POLR2K, EIF3B, VARS1, YRDC, ESS2, SEC61G, PYROXD1, GFER, VHL, EFTUD2, ELP2, EIF3G, TRAPPC8, BRD4, CHMP2A, TMED2, CCT5, TRAPPC11, PSMB7, TRAPPC4,
KANSL3, KRR1, TIMM9, VPS28, IPO11, ARF4, ZBTB11, PPP1R8, ATP5F1D, RPS27A, POLR2H, RPL27A, WDR3, PAXBP1, SF3A3, CHORDC1, NOL12, SRRM1, TELO2, HJURP, RPS18, DDX42, NUBP2, SART3, PCBP2,
RFT1, AHCYL1, PRPF38B, ADSL, HSD17B12, NOC4L, CDC73, SAP30BP, KAT8, RPS23, CSNK2B, RPL13, NHP2, HAUS4, SRSF1, MAU2, HSPD1, TIMM44, RRP1, ZNF559, MED6, PSMC6, CHERP, GTF2E1, GRWD1,
PSMD11, RRN3, JAZF1, PPP1R10, NFE2L2, THOC1, RPS14, INTS1, RTF2, DDX20, RPL15, PAM16, H3C15, PRPF4, TOMM40, RNMT, CIAPIN1, NUS1, MRPL33, HEMK2, GTF2H4, PREB, UBA2, RBBP4, NUP133,
ESF1, DARS1, SKA3, UBE2N, DOHH, SF3B2, KRABD5, SNRPD3, GTF3C6, EIF3E, LARS1, SUPT5H, FDXR, GPS1, PABPC1, SYF2, ACTR2, LSM4, PDCD2, RPAP1, PCBP1, SLC7A6OS, SRP68, CCNK, ALG14,
URM1, HNRNPM, DDX39B, EIF4E, UTP3, TRAPPC5, PPA2, PFDN6, ROMO1, TAPT1, NLE1, WNK1, NAA20, SMC6, ELP1, RPS15, TUBGCP3, PPP1R12A, TUBGCP6, IPO13, LTV1, ATP5ME, RPE, MED22, RPL23A,
POLA2, MFN2, DAD1, PI4KA, PAK1IP1, GNL2, ST20-MTHFS, MBTPS1, TOPBP1, TTI1, WDR70, TBL3, ATP6V1D, UFD1, ATP5F1B, PGD, KIN, UNC50, EFL1, TUBGCP4, CIAO2B, SF3B1, SACM1L, CSTF1, ILF3,
GTF3A, AQP7, SMC4, NCAPD3, TPT1, PPP2R1A, TTK, MED28, MRPL43, TXN, TAF7, NOP14, NRBP1, CDCA5, CMPK1, RMP64, GET3, THOC3, TAF2, PLRG1, LSM3, NOP10, POLR2F, RIC1, NAPA,
HNRNPL, DNAAF10, ATP6V1C1, NSMCE1, DNAJC11, SRP72, ACIN1, MASTL, PMF1, EIF4G1, TMEM258, LARS2, DENR, BORA, TXNL4B, PABPN1, TNPO3, INTS4, PSMG2, SNAPC4, MIS18BP1, MRPL57, UPF2, MED18, MTPAP,
EEF1G, ANAPC10, NOB1, UTP23, GINS3, IPO7, NOL6, PRPF40A, IK, RPL26, TSEN54, ACTR8, RPP14, HNF4A, CCNH, TAF5, PPP1R7, AURKA, SETD1A, EIF3D, NAA25, EBNA1BP2, PPARGC1B, FAM25G, KTI12,
TERF2, RBM28, SUGP1, ZC3H18, HGS, PPIL4, SON, RPLP1, RARS2, MMS19, DSN1, THOC5, AQR, CENPA, UFL1, C19orf25, CINP, RBM48, BRAT1, TARS2, PPIE, SPCS2, CENPT, DDX24, E4F1,
NVL, UBA52, ZNF207, NCAPH2, H2BC11, ALYREF, TIMM13, MCM3AP, CEP43, RBM19, PRORP, VPS33A, GET1, RBBP8, RBMXL1, ARFRP1, NDUFAB1, MRPL39, EIF2B5, RPN2, KRI1, RPS2, PSMC4, AFG2A, LSG1,
HNRNPC, NRF1, GFM1, UBA3, DDX23, POTEG, MRPL12, LSM10, TFIP11, RPL35, NBAS, RMI1, ERCC2, METAP2, CUL1, RRS1, MFAP1, BOP1, TLN1, MRPS21, ZNHIT3, SUPV3L1, DNAJA3, SNUPN, PSMG3,
NUP155, RPS12, ELL, MRPL4, BRF1, ZNF492, TARDBP, TBCC, MRPS23, AHCTF1, STIL, SHQ1, OR5K2, SARS2, STX5, GNL3, PELO, RPS5, EIF3H, PSMC2, HAUS3, COG1, DDX59, CMTR1, MCM3,
MYBBP1A, UBE2L3, VPS51, PDAP1, RPS3A, DDX6, NUDC, EXOSC2, GMPS, NUP62, UTP25, TICRR, RPL34, STX18, PAF1, SF3B6, NAE1, CEBPZ, YEATS4, ZNF407, NMT1, NUP88, VIRMA, NOC2L, TPR,
SPDL1, CACTIN, UTP18, PDCD6, CSTF3, MEPCE, RPL17-C18orf32, ETFB, UFSP2, PPP6C, NELFA, MRPL10, PTCD3, SLC33A1, PCYT1A, BAMBI, PPP2R3C, NUP205, NOL11, TPI1, ACTR10, RNPS1, MVD, DDX18, EXOSC10,
VPS13D, METTL3, CHCHD1, ILF2, MYBL2, YJU2B, GTF2A1, TPRKB, DNAJC8, EIF6, GEMIN7, HMGN2, CWC27, NDOR1, ATP5F1A, SPCS3, TWNK, POLR3E, MRPL16, MRPL20, CFDP1, OTOP1, EP400, NCAPG2, OSTC,
PPP1R11, EIF2B4, MRPS6, GJA3, VPS35, VPS54, NDUFS5, ELAC2, HAUS8, ODR4, TOMM20, HIRA, HNF1A, ANAPC13, PLA2G10, RRP7A, COG7, NUBP1, RPP30, MRPL15, RPL36, VRK1, PSMD12, EEF2KMT, MRPS16,
MRPL28, FARS2, TMED7, KCTD10, CDK11A, CYC1, NAPG, MOG, POLD2, CNN2, SDAD1, VARS2, GGTLC2, CRLS1, SRP9, UFC1, XRCC5, TP53RK, EARS2, IYD, ARID3A, SRF, NCAPD2, COA7, DDX51,
ZFP90, RBM39, RAC1, SMARCB1, NBEAL1, RPL36AL, MRPS14, ZC3H8, PNPT1, TPX2, YTHDC1, ANKRD20A2P, TRMT5, SMN2, UBC, HEATR1, GTF2F2, VPS41, IFITM2, COASY, TFB2M, ATP5F1E, SRCAP, CEP55, TSG101,
CTU2, ENO1, EPN3, VMA12, SKIC8, NUP160, WTAP, DCTN4, HARS2, MRPL49, PSMG1, POLRMT, FIP1L1, PPP1R15B, SMG6, GBF1, MPHOSPH10, RPAP2, OR1J1, GTF3C5, SNIP1, HDAC3, EXOSC7, MRPL53, EIF3M,
PTPMT1, PLEKHG3, LRPPRC, BNIP1, HSPE1-MOB4, FAF2, VPS18, SFSWAP, NUP214, NOM1, EIF4B, CFLAR, MRPL55, THAP11, GTF2H2C, MRPL38, FTSJ3, ALG1L1P, TIMM29, COPS2, SCFD1, DHX16, ADAT2, GOSR2, PHAX,
CNOT1, DSCR4, DDX21, MRPL34, ACTR1A, ATP5MF, H2BC14, MSTO1, SEM1, ARGLU1, MRPS22, RCOR1, PSME1, USP39, PPRC1, RPP40, OR2T3, DHX9, MRPS24, GALP, PSMB1, ZNHIT6, SRFBP1, RTRAF, RHEB,
DNM1L, AK6, TAF10, OR7A17, RPS7, UBAP1, SMC5, HAMP, DCTN2, TMED8, GMPPB, BCL2L1, TSEN2, TTF2, RAB10, PTBP1, ATP6V1H, MRPS12, ADAT3, MOCS3, UQCRC2, ZSCAN20, AARS2, PSMD8, DCTN3,
MNAT1, MED26, EIF4G2, BCS1L, CHGA, GTF2H3, MED1, ALDOA, MRPL32, RBM17, MRPL3, PFDN1, PDCD6IP, DDX19B, AKIRIN2, FAM32A, SKP1, DIS3, IMP3, CEP131, MTG2, UBR4, DR1, SPDYE1, DHFR,
ZBTB17, EXOSC9, EXOC7, NGDN, EIF3F, NCAPH, LIN52, ZNF317, THOC6, PTPN11, YY1, POLR1F, MED21, GOLGA6A, ABCF1, YBX1, LCE1C, GEMIN4, COX15, INTS8, KAT5, TUBD1, TTC1, SET, ARPC4,
TBC1D3B, MED9, TRIP6, PWP1, MRPS11, OR7D4, TUBE1, ORC5, MED7, LENG8, EIF5B, EMC3, MICOS10, PTK2, KIF14, ICE1, MZT1, SRP19, TICAM2, MRPL36, YPEL5, ZNF236, IFITM3, RCC1L, CFD,
YAE1, RAD51D, COX7C, TMED10, TEDC2, CTNNBL1, C9orf78, SLC7A8, EXOSC3, CCT7, ATIC, ATP5F1C, COQ4, GTF3C2, NELFCD, PYM1, ATXN10, TFAM, DPH1, TIMCC, MRPL18, CCDC86, TRIP13, WDR33, POLG,
ENTPD5, RUMY2, KATNB1, MRPS9, MRPL13, MRPL41, MRPS26, MVK, NUDCD3, RRAGA, WDR24, ZWINT, VPS29, NDUFB3, GTF2H2, DDX5, VPS37A, NFYC, WBP1L, AGAP6, CHMP3, UTP6, DDX11, SURF6, SMNDC1,
H2BC13, LSM11, PCF11, KANSL1, RRP15, NBPF3, RPS21, LURAP1L, ORC3, SNAP23, RGPD6, UQCRB, TPP2, RFC4, NUP43, HUS1, CCDC174, NUCLEOLIN, MRPS5, GTF3C4, ANAPC5, STRN, PPAN-P2RY11, COX6C, HNRNPU,
MRPL14, ZNF254, CCP110, U2SURP, SART1, NOP53, TGS1, TUBB8, NKAPD1, PNKP, PTPN23, NUMBL, RPS27, NUCB1, RIOK2, MRPS2, EWSR1, KRT10, AASDHPPT, MRPS34, CDK2, INTS15, MRPL54, MRPL35, SLC25A3,
RPIA, TAF8, TOP1, PPIL2, EXOC3, LSP1, PGAM1, TEX10, PRDM10, PPP1R2, GTF2H1, CENPH, FDPS, GAR1, C8orf44, POLG2, ATP5PB, LEMD2, RPL7L1, PFN1, PXN, PKM, MRPL45, KLHL11, SUMO2,
SIN3A, PRPF3, MRPS7, DAP3, RBM33, MED20, KDM2A, GLMN, RPP38, MRPL27, CUL3, SLC35B1, SRSF10, TNNT2, IPO9, RPL6, AP2S1, NPIPA5, AP2M1, MYO1H, ISCA2, GRSF1, ZNF574, PDE4DIP, SDC1,
FBXO5, ISG20L2, MRPL23, ASNS, TNNT1, MED19, COG4, REV3L, NOPCHAP1, CTU1, CYFIP1, NDUFA6, COX17, PPIAL4G, INTS14, RPS19BP1, NOL7, GABPB1, QRSL1, MRGBP, ARPC3, COG2, TAF1B, BUB1, PPIL1,
VEZT, DDX1, UTP11, LAMTOR3, POGZ, PPY, EEF1B2, KDM8, WDR25, CEP85, CPOX, ZCCHC9, PCDH1, CNOT9, MYADM, LAMTOR2, ATRIP, SLC25A26, MAFG, CDC42, NUP54, DIMT1, BRCA1, UBE2G2, RPF1,
DNLZ, TRA2B, SMG5, OR4F4, ASH2L, MAT2A, CPNE7, GAK, NSMCE3, NPAT, OR8D1, MRPL17, CPAP, POLR3C, HMGB1, NARS2, GABPA, SNRPA, RNF14, NDUFB7, MIB1, TUBA1B, RNF4, RANBP2, POP1,
EFR3A, EMC1, CDC40, PTPA, INTS6, MCRS1, ARID1B, FAM86B1, LIN9, SRRT, RAD1, TIPIN, DNAJB11, DLG1, NDUFA11, MRPL2, TMEM245, ZNG1B, WSCD2, SEC62, CENPC, ASB4, HOXD13, CTR9, RNF5,
NAF1, HYPK, NME6, SRPRB, VPS52, NPM1, TGFB1I1, ALDH18A1, H2BC4, RPL28, SEC61B, CEBPA, MRPL22, ITPA, ZNF676, CELF1, UQCRFS1, BOD1L1, NPEPPS, SGF29, SRRM2, INTS7, KLC2, API5, DDTL,
ERCC3, NFYB, TIMM23, NDUFS8, GTF3C1, COG8, SARNP, RAD51, PIK3R4, ITGB7, FNTA, NSMCE2, DPH6, TEFM, SLC35G6, NDUFB4, TSEN34, MRPL37, MRPS18B, SYT1, DDX28, HSPA14, CTPS1, MARCHF6, NOTCH2NLA,
RBAK-RBAKDN, HSCB, INTS2, CEP135, BMPR1A, TSLIG1, KRTAP4-2, CARS2, FMC1-LUC7L2, KCNC3, PSD4, MED10, RPL30, CWC25, CENPE, ANKRD49, TKT, SMARCE1, PPIA, PISD, XRCC3, KRTAP5-7, LINC03124, COX5B, NUP98,
MRM2, SAMM50, MRE11, MCMBP, PNO1, H2AX, NUP58, NSL1, ARMC5, BCAS2, OR2M3, MRPL9, GLTPD2, GSDMA, CHMP1A, NPIPA1, PABPN1L, COX5A, CSNK1A1, INTS5, RAD51C, ZNF382, MRPS27, LAMTOR1, OR4E2,
TUBB3, POMP, OR7A10, NDUFAF8, CCAR1, CAND1, GANAB, ACTR1B, SLC25A10, DEK, REV1, FGF10, SLC25A28, UQCRC1, H2AC13, NSUN4, BARD1, UBXN4, H2AC20, AIDA, OR1E2, BTF3, VPS72, PPAT, MAEA,
CADM4, ACTB, MRPS10, OR2T4, TRMT10C, PNISR, MRPS28, AAMP, CCDC159, RPL13A, BAP1, ATP5MG, TUBA3D, IFT70A, KNL1, GTF3C3, LINC03040, RNF20, SKP2, HCRTR1, ERAL1, MRPS25, NDUFAF3, OR4S1, AURKAIP1,
NDUFB9, SLBP, PUM1, ACHE, RPRD1B, TSFM, RPUSD4, ZFP69B, PDCD7, ANKS6, ZNF468, URB2, SSBP1, CENPS, AMD1, VPS16, SUCO, POLR1E, DPH5, TM9SF3, UBE2S, DHX36, GOLGA8R, COXFA4, HSP90B1,
PALB2, COA6, DPH2, NRDC, DOLK, FNBP4, PDPK1, SDHD, TBCE, RSRC2, NOS1AP, HS6ST1, TIMM22, ZW10, DDA1, CDC26, CHTF8, TUFM, PDCD5, GCN1, RRAGC, SRSF6, CMKLR1, TRUB2, YEATS2,
TNFAIP2, NCKAP1, STT3A, HSP90AB1, TRMT61A, SDHAF2, NELFE, NDUFA2, TRAPPC2L, RNF40, TMEM184A, SLC25A25, NUP107, OST4, GRAMD1A, DDX27, ST20, TACC3, NDUFA8, UXS1, KMT2D, XYLT2, CCDC9, SPTSSA, SNRNP48,
TADA2A, NOL8, NDUFB8, INTS13, ACLY, INS, CDH5, TADA3, SSBP3, OR1D2, MRPL47, ELP4, SPATA31G1, NDUFS1, PPP1CB, ORC4, RPAP3, LAMTOR4, MLST8, TUSC3, BRCA2, POU5F1B, ZNF217, ARRB1, COX4I1,
DPY30, RPSA, OR1J4, RBX1, TRPV3, PTCD1, RBM15, POLR1H, BCLAF1, DHODH, ELOC, STXBP3, DDX17, GADD45GIP1, MTERF4, EGLN2, LTB4R2, RAB7A, C19orf53, HS6ST3, EXOC4, DCLRE1B, ERICH6B, USP10, MRPL44,
MOGS, OR4F21, CACNB3, NIPBL, NOP9, MRPS31, TMEM41B, PSMD9, CXCL14, UROD, TRIB1, SPTLC1, DCTN1, RPL35A, HECTD2, MT2A, TUBA1A, GYS1, EIF2S2, CENPL, SQSTM1, WDR26, SGSM2, H2BC6, SNRNP40,
SKA1, LYZL4, PET117, RICTOR, LRRC37A3, 729574, MRPL50, H2AC12, ATP10B, ACTR3, PAICS, MED29, TRPM7, CRIPTO, COX11, MRPL24, ZNF253, NDUFB6, TAF1A, ZNF763, RBM42, GTF2F1, SLC39A5, ZNF480, RPL41,
NR2C2AP, COP1, CFL1, PC, MAX, MPHOSPH6, SCD, MTG1, TBP, CDS2, OR6F1, CDK6, THAP12, MRPS18C, FBXO11, AGBL4, ATP5PF, COA5, FOXA2, ATP5PO, CLDND1, STXBP1, ZFP1, COG6, CCDC59,
COX10, EDAR, OR8A1, UBE2H, SAP130, PNN, CYP2A13, ZNF692, MRPS15, RAD52, DERL2, CTAGE9, BTF3L4, OPA1, MRPS35, MRPL40, TRMT6, C1QBP, MRPL19, TMEM130, NUDT4, ABCG1, POTEF, MIPEP, RPL29,
EXOC1, ZNF202, POTEC, NOLC1, RINT1, AATF, NDUFC2, WDR46, CTBP2, GDA, CCDC137, OR2T5, SCAF1, NAA35, MYCBP, CEP192, H2AC14, SEC63, ZNF728, CDRT15P3, KCMF1, CEP97, PRKCSH, FEN1, WDR83,
FASN, SPATA31A6, ATAD3B, BTBD9, KRTAP9-4, CCDC144A, MRPL46

Screen: Cell-essential genes in HuH-1
To identify gene hits at an FDR < 0.05, ORCS estimated FDRs for the CERES Avana dataset using customized gold-standard positive and negative sets of genes. The custom positive set included genes essential in at least 90% of cell lines in both the CERES Avana dataset (PMID:29083409) and the 10 lines included in Bertomeu et al. (PMID:29038160). The custom negative set included genes essential in zero cell lines from one of the two datasets and in <=10% of the other dataset.
Cells: HuH-1 (Hepatoma Cell Line)
Setup: Timecourse, 21 Days
Phenotype: cell proliferation
